Organism: Homo sapiens
Source: Enrichr library LINCS L1000 Chem Pert
Set type: genes differentially expressed after treatment with a drug or compound
Resource: https://clue.io/

Up-regulated or higher (298):
DLEC1 MBNL1 SLC37A4 H2AC4 BHLHE40 ATP5F1D CARMIL1 ANK1 H2BC4 HDGFL3 CDC40 MYOZ2 GIN1 RNF167 HDAC6 REG1CP FBXO9 XPNPEP2 PRCP ARHGAP6 CLTC AQP1 MLNR LMCD1 EPB41L1
PRELP PGR GRM5 UBTD1 CALU TMCO1 TAFAZZIN UGCG KCNK5 IVNS1ABP ARHGAP35 HDC ABCA5 EIF4EBP2 ADAMTS1 BAP1 NOTCH1 ATP2B3 GPR107 EVL COL2A1 GNL3L CIAO3 HCFC2 ELF5
FCHSD2 ARID5B TRIB3 GARRE1 ANGPTL2 ADCYAP1 PPIL2 RALA ATP11A ATAD3A TBC1D1 ABCA6 ATP1A1 RAB3GAP2 CTRL NR1H2 CYP3A7 NABP1 GPR22 CDK11A TAF4 GPATCH1 ASPH TM4SF1 GP9
TAF1A HOMER2 EED DKK3 CETN1 BTD ADRA2A TMEM230 COL1A1 CLN8 AMDHD2 DYSF EHMT1 CFH HNRNPAB SMNDC1 CLDN18 DDX31 GPC1 KIF5C BAHCC1 ASMTL PIGH ITPR1 HIP1R
QKI PNP FUS ADRA2B ANP32A PHKB TLCD3A AP2S1 ARHGAP33 BBX PSMD9 FXYD3 GALNT2 DPAGT1 GREM2 LINC00597 TBC1D31 NPM1 PWP1 NALF1 TSKU EPHA3 BIRC5 BMP7 PCK2
SYK TAF6 BTN2A2 CENPF FAM153A HLA-DRA ARID1A GRIN2A KLHL35 CDC14B EI24 PCM1 ESR1 HS2ST1 ATXN2L EZH2 EHD2 MARS1 TRAM2 HGD ZNF768 ARG2 OR10H2 RABGAP1L CCHCR1
NOS3 ITGA5 ARHGAP28 PPP1CA CBX3 GAPVD1 CACNG5 GALNS PSIP1 GYPA ATP2C1 NOX4 APOOL GLP2R JPT2 CERS4 ATP2B1 TCF3 CLDN7 HFE KLHDC8A RBMS1 ITGB3BP MRPL24 FZD3
APMAP NPAS1 ANXA4 CCL5 LAP3 CCND2 C6orf62 BCLAF1 PGM5 LAMA2 DGCR11 OSM ABCF2 COA1 JUN CCR9 PPP1CC CASP10 UBE2C AK2 HAVCR1 CCL18 ANKRD6 UBQLN2 HSPB1
LSM14A RBPMS FAM149B1 SRPK1 BAIAP2 RAD50 SLC35A1 APOC1 SORBS3 TMEM97 POLR1C DYRK1B AURKA GNAT1 EMC7 FRY SRPRB ACTN1 IPO9 GABRG2 COPZ2 ZKSCAN5 CEP104 LAMB1 FOXF1
DDX28 ARSD GZMA KCTD5 AKR1B1 ATPAF2 EXPH5 ADAMTS7 NPAS2 H2AC11 RMC1 ADAM22 EFHD1 PSMB5 ENPP1 OGFRL1 NPRL3 SH3BP5 ODR4 FOLH1 FBXL12 ATXN10 HEMK1 FGF5 CD200
ALDH7A1 LOC100505650 DTNA BCL2A1 WASHC3 LOXL3 SZRD1 RGS2 NOX1 FOXC2 CD44 CASP6 CYLD ACTG1 CA4 AASS GABRB3 H4C4 TAOK1 PAGR1 SOS2 C1orf116 FAM174C ALX3 GCAT
ANKRD17 CCDC59 GGA2 CSTF2T APOE P4HA2 APOO CD4 P4HTM UTP14A CACNG4 CCL25 IDS MPC2 DNAAF2 HNRNPA3 TMEM106C ARL6IP4 GABRB2 EN1 INKA2 C11orf71 HNF4G

Down-regulated or lower (201):
ABCE1, ACAA1, ACSL5, ACTL7A, ACTN1, ADD3, ADGRV1, ADO, ADORA3, AIMP2, AJAP1, AKAP10, AKT3, ALDH9A1, ALDOA, ALDOB, AMOT, AMZ2, ARHGAP25, ARHGAP35, ASB8, ASF1A, ATP2A3, ATP5MG, ATP6V0A2,
ATP8B2, B9D1, BLNK, BLOC1S1, C12orf43, C2orf68, CALM1, CAMK2B, CAPZA1, CASQ2, CBLB, CD52, CD74, CD93, CDKN1C, CENPC, CEP97, CFAP410, CHD3, CHKA, CLEC1B, CLXN, CNGB1, CNTNAP1, COL8A1,
COMMD9, COPB2, COX5A, CPA2, CPSF1, CREB1, CRY2, CRYBB1, CRYZ, CSE1L, CSNK2A1, CSPG4, CTH, CTNNA1, CYB5B, CYP1B1, CYP2A6, CYP2C9, CYP2W1, CYP7B1, DACH1, DAXX, DBR1, DDX3X, DEXI,
DHRS2, DIAPH1, DICER1, DIO3, DLGAP5, DNMBP, DNPH1, DOCK6, DOK4, DPP4, DSP, DST, DUSP22, DYNC1LI2, EDA, EIF3A, ELK4, EMC8, EML3, EPHB6, EPS8L1, ERC2, EVA1B, EZR, FAM120A,
FANCE, FASTKD1, FFAR2, FH, FOXM1, FZD7, FZD9, GABRR2, GALC, GAPDH, GART, GGA1, GIPR, GNG11, GPR3, GRK2, GSDME, GTF3A, GZMK, H2AZ2, H2BC8, HBQ1, HBS1L, HDLBP, HEBP1,
HESX1, HFE, HLF, HLTF, HMGN5, HNRNPDL, HOXD11, HSD17B12, IFT81, IGF2R, IGSF3, IL21R, IL6, INF2, ING1, ITSN1, KANSL1L, KIT, LRCH1, LYRM1, MAPKAPK2, MAPKBP1, MELK, MIIP, NAV2,
NPY4R, NUP133, NUS1P3, OAZ2, OR10J1, PAK6, PLS1, PLSCR2, PLXNA1, PPIG, PRB1, PRSS23, PRUNE1, PSG3, PSMC6, PSMD4, PUM2, RECK, RETREG2, RFX1, RFX5, RRP8, RSU1, SDHAF3, SERPINB3,
SESN1, SIKE1, SLC22A1, SLC29A1, SLC30A10, SLC38A6, SPINK2, SSTR3, STAT3, SYNRG, TALDO1, TCAF1, TIMM22, TLR4, TMEM258, TMEM268, TNFAIP8, TP53BP1, TRPV6, TSEN2, TXNL4A, USP14, ZNF592, ZNF593, ZSCAN18,
ZSCAN2

Set: CPC006 HA1E 6H-narciclasine-10.0
